# CPC006 EFO27 6H-ski ii-40.0

Organism: Homo sapiens
Source: Enrichr library LINCS L1000 Chem Pert
Set type: genes differentially expressed after treatment with a drug or compound
Resource: https://clue.io/

Up-regulated or higher (85):
CASKIN2, NQO2, CLN3, LONP2, CRTC3, NCR3, ABR, STX1A, KIF22, PPARG, ASXL2, DNTTIP2, EAF2, DMWD, PPP1R14B, AAGAB, PLXDC1, RPAP1, KCND3, CYP51A1, SOD2, NCAPD2, SMYD3, SERPINB13, SQLE,
SYNRG, NFKBIB, RFX1, CRY2, SNAP25, BIRC5, NOC2L, KRIT1, NEUROD6, CRIPT, EP300, PLSCR2, ADGRE5, CCL2, HAVCR1, KDM5B, CLCNKB, ARHGEF10, LAPTM4A, SPPL2B, ASAP2, TBC1D1, PPFIBP1, UBR7, BTBD3,
NTRK2, BHMT2, MAP2K2, CCR3, SCNM1, DUSP7, NPBWR2, KRT84, CHD5, AGK, SLC29A1, HHLA1, SRC, ACD, NRG1, BNC2, NRP2, SPINK2, RREB1, CYCS, LGALS3BP, TMEM80, PRX, WASHC3, HBB,
PTK2B, L1CAM, PSMB1, CNOT6, RFPL2, ATP2C1, AAK1, EIF4B, DTNA, VEGFA

Down-regulated or lower (50):
HESX1 BABAM2 AGPAT4 CACNB1 HCFC2 ACTL8 FAM53B AQP1 ABCA6 ABCE1 EGFR JPT2 IL13RA1 ARHGAP35 BTD RPN1 BFAR CILP ATP5PO RASGRF1 BLOC1S1 HADHB BAX ABCA5 FOXG1
CDC14B AGPAT3 BATF CEP83 DR1 CASP1 APOE SYK CEP85 ASGR2 CYP2A7 C2 ARHGAP25 DLEC1 DSG2 BET1 ITGB5 NCK2 CAPN10 GHRHR BTBD1 IFT74 CNPY2 ASMT NTRK2
